Organism: Rattus norvegicus
Source: Enrichr library DrugMatrix
Set type: genes differentially expressed in rat or human cells and tissues after a compound
Resource: https://ntp.niehs.nih.gov/drugmatrix/

Up-regulated or higher (308):
Jam2 Phospho1 Gipc2 Psme4 Nit2 Mrps23 Hip1 Ephx2 Ybx1 Ghdc Mrpl28 Tmem9b Cox14 Tmem116 Eva1b Chst10 Asxl1 Pole4 Nipsnap1 Folr1 Lamb1 Nedd4 Etfb Gnb1 Adora3
Poglut3 Sox18 Bsg Psmc2 Ubqln4 Foxa3 Ptp4a3 Nop53 Mrps18b Lmod2 Pde4dip Hspb8 Cast Bst1 Zfp541 Slc25a20 LOC120101643 Resf1 Dmac1 Inhbe Slpi Bola1 Stmp1 Pgap6 Cisd3
Rnf7 Cs Napg Eif2s2 Anxa2 Rpl10a Tmed2 Fuom Retsat Mrpl15 Rhoa Plaat3 Npy Mtch2 Ddit4l Hadhb Sertad1 Hspa8 Pcmtd2 Rps6 Tpd52l1 Gadd45a Tbca Atad1 Dnlz
Brox Tspan12 Mcrip2 Sars1 Psmd4 Ndufb11 Nudt7 Ppp2ca Herpud1 Dhrs7c Tnc Tmem65 Lypla1 Mybpc3 Ndufs7 Dapk1 Gpihbp1 Vps51 Ramp2 Cnppd1 Hmga2 LOC100910973 Psmb4 Fam89b Tcp11l2
Tsc22d1 Ndufb7 Pld2 Mrpl43 S100b Ldhb Pdrg1 Clpp C20h6orf136 Rangrf Unc119 Myh9 Txn1 Use1 Dpagt1 Bnip1 Capn15 Cops9 Pnpla2 Ehd2 Tsc22d3 Kgd4 Mfn1 Pecr Psmd13
Plbd1 Tceal9 Copa Irf9 Casq1 Rpl39 Tns1 Lyz2 Gldc Hspb6 Adprhl1 S100a4 Nlgn2 Rab11a Scn4a Ldaf1 Acat1 Selenow Vamp5 Pfdn1 Zfp36l2 H2az2 Tpm1 Ostf1 Mgat3
Glod5 Pcca Glul Lix1l Rps19 Slc4a1ap Cpd Mrpl42 Pdk2 Eif3h Isca1 Psmb7 Gpcpd1 Psmc4 Timm8a1 Papss1 Mmp2 Sdhb Cops4 Pdk4 Hacd1 Schip1 Pmpca Hopx Maf1
Cyp4b1 Ipo7 Hrc Gspt1 Tmem126a Mlycd Mcee Txnip Klhl41 Luc7l2 Usp14 Kdelr1 Penk Trim72 Anpep Bzw1 Dennd5a Slc35f5 Itga7 Akr1a1 Tcea3 Cryab Ddc Usp2 Suclg1
Rhoc Higd2a Tnf Yaf2 Ctbs Gdi2 Arhgap21 Bpnt1 Srsf11 Card19 Mustn1 Prph Rpl6 Fmc1 Jade1 Dusp2 Faap24 Scn7a Fhl1 Canx Snx33 Habp4 Cstb Ypel3 Rpl32
Samm50 Atp5mf Hspb7 Micos10 Klf9 Apbb2 Serf2 Cox6a2 Ak3 Tmem256 Nme1 Acadvl Sult1a1 Alas1 Depp1 Sesn1 Acta1 Kcna2 Marchf6 Mtus1 Tyrobp Arrdc2 Pabir1 Ifngr1 Fabp4
Rapgef5 Eif3g Cox18 Idh3g Echdc2 Ca14 Map2k5 Timp4 Psmd12 Acadm Fkbp1a Hrg Vps29 Adra1b Gfm1 Pdk1 Rps20 Ivns1abp Rpl35a Adamtsl4 Gatad2b Tacr1 Cdv3l1 Actn2 Ivd
Gsta2 Rai14 Mrfap1 Lamp1 Hipk2 Cidea Nexn Csrp3 Rock2 Perp Phpt1 Isg20l1 Tnfsf12 Nptxr Atp5mc3 Rrp7a Cd36 Acaa2 Rgs5 Nr1d2 Trak1 Trex1 Ndufa5 Tmem82 Ppp4r3a
RT1-Da Bola3 Mxd4 Mrpl30 Ints13 Banf1 Rpl23 Phldb1

Down-regulated or lower (292):
Abhd8 Abi1 Abi3bp Abra Acads Acot13 Acsl1 Acy1 Afg3l2 Akt1 Akt2 Alad Alas2 Alox15 Ankrd13c Ankrd46 Aoc3 Apln Apoe Arf4 Arid2 Arl2bp Arl6ip5 Atic Atp5f1a
Atp5f1c Atp5f1d Atp5mc1 Atp5mc2 Atp5pb Atp5po Atp6v1a Baat Babam2 Bmal1 Bpgm Btbd1 Bzw2 C1qbp Calm2 Calm3 Casq2 Cav1 Cavin2 Ccn2 Ccn3 Ccnd2 Ccni Cd74 Cdc42
Cdc5l Cdkn2c Cep85 Cfap20 Cfl1 Chpt1 Cisd1 Cltc Clu Cnn1 Coa5 Col4a1 Col5a3 Copb2 Coq7 Cox5a Cox7b Cox8b Cpt1b Crym Csde1 Ctbp1 Cxxc5 Dcakd Dcn
Dctn5 Dkk3 Dnpep Doc2g Dot1l Dsp Dstn Dusp7 Dyrk2 Ece1 Echs1 Egln3 Ehd4 Eif4g2 Eif5 Eln Emc10 Fads3 Fam111a Fblim1 Fbln5 Fbxo9 Fbxw5 Fgl2 Fhl2
Flna Fth1 G0s2 Gask1b Gbe1 Gja1 Gpc1 Grn Grpel1 Guk1 Hadh Hhatl Hibadh Hip1r Hk1 Hmgn1 Hnrnpk Hspa5 Hspe1 Ibsp Igfbp3 Igfbp5 Immt Inha Inpp5a
Iqsec2 Itga8 Kank1 Kdelr2 Klf4 Kmt2b Kmt5c Lage3 Ldha Ldhal1 Lhfpl6 Lman1 Lmcd1 Lmo4 LOC690109 Lrpprc Lrrc4b Ltbp4 Macrod1 Mag Mdh1 Mdh2 Mef2a Mfge8 Mfn2
Mgp Mif Miga2 Mpc1 Mrpl41 Mrps25 Mrps30 Mrps5 Mrps7 Myh11 Myl3 Mylk3 Nap1l4 Ndufa3 Ndufb10 Ndufb5 Ndufb8 Ndufs2 Ndufv2 Nfib Ngdn Nme2 Nptn Nrep Nudt4
Obscn Pacc1 Pacsin2 Palm2akap2 Pcsk6 Pdlim3 Pfkm Pgam1 Pgk1 Phb2 Pitrm1 Pkdcc Pla2g5 Plaa Plpp3 Plpp7 Pmp22 Pnrc1 Popdc2 Ppfibp1 Ppif Ppp1r3c Ppp2r1b Psmc5 Tep1
Ptpn11 Pts Pttg1ip Rab5if Rack1 Raly Rarres2 Rbbp7 Rbis Rcan2 RGD1561117 RGD1561181 RGD1564906 Rpl10 Rps11 Rps15 Rps17 Rps8 Rpsa Rrad Rtl8a Secisbp2l Selenof Selenop Serbp1
Sert1 Sf3b2 Sgcb Shmt2 Slc12a7 Slc25a3 Slc25a4 Sln Smad5 Smap2 Smyd2 Snrpb Snx3 Sod1 Son Sorbs1 Sorbs2 Sptbn1 Src Srsf5 Ssr2 Stard7 Strn4 Dst Tagln
Tagln2 Tceal8 Tfrc Tigar Timm10 Timm21 Tln2 Tmcc2 Tmed7 Tmed9 Tmem147 Tmem38a Tnni3 Tppp3 Tpt1 Trim35 Tsc22d4 Tspan3 Tuba1b Tubb4b Ube2b Ube2e2 Ubl3 Ucp2 Ugp2
Uqcc2 Uqcrc2 Uqcrh Vdac2 Vdac3 Vegfa Vegfb Vim Vtn Wdr1 Wdr13 Wdr83os Xpo7 Ybx3 Ywhah Zfand6 Zfp36l1

Gene list: Moxonidine-17 mg/kg in CMC-Rat-Heart-1d
